# Up-regulated Genes In HD Vs Control iPSCs After 45 D Of Differentiation E-MTAB-5964

Organism: Homo sapiens
Source: Enrichr library HDSigDB Human 2021
Set type: gene signatures collected for Huntington's disease research
Resource: https://www.hdinhd.org/

Genes (17):
- ETV3 (ETS variant transcription factor 3)
- PPP2R3B (protein phosphatase 2 regulatory subunit B''beta)
- COPS6 (COP9 signalosome subunit 6)
- SNORD32A (small nucleolar RNA, C/D box 32A)
- TRPC2 (transient receptor potential cation channel subfamily C member 2 (pseudogene))
- BPTF (bromodomain PHD finger transcription factor)
- H2BC11 (H2B clustered histone 11)
- RPL10L (ribosomal protein L10 like)
- CD79B (CD79b molecule)
- RBM4 (RNA binding motif protein 4)
- XKR6 (XK related 6)
- CIART (circadian associated repressor of transcription)
- LAX1 (lymphocyte transmembrane adaptor 1)
- OPN1SW (opsin 1, short wave sensitive)
- TKTL1 (transketolase like 1)
- AGRP (agouti related neuropeptide)
- UHRF1 (ubiquitin like with PHD and ring finger domains 1)

Study: E-MTAB-5964
